Gene set: Undergoing Mediated Activation Attenuation GSE117329 1
Species: Homo sapiens
Database: Enrichr library RNAseq Automatic GEO Signatures Human
Study: GSE117329
Set type: genes differentially expressed between conditions of a GEO RNA-seq study

Up-regulated or higher (250):
FAM149B1, SEMA4F, PTTG1IP, ABTB2, HOXB3, TLL2, RELL1, BSCL2, RPS6KA1, H3C14, LAGE3, MPND, DDRGK1, GDPD5, NIPA1, NOS1AP, C1orf226, SKP1, C18orf32, MORC3, DYNLL2, AQP11, SRXN1, FCGR1BP, LRPAP1,
TSPAN33, FGFR1, OGA, GDF11, POLG2, GPC5, FARP2, SLC8B1, FAM120AOS, NANOS1, PPP1R13B, ZFP36, GMCL1, FAM222A, ARC, ZSWIM6, EXOC6B, PNPLA8, HDAC3, RHBDL3, GDE1, ZBTB11, NRARP, ZYG11B, H2BC5,
SERPINI1, KIF3A, FBXO21, EEF1AKMT1, TENT4B, H2BC8, KLF5, SERPINB9, NPB, HOXB4, UNC119B, DECR2, OSGIN1, CSRNP2, BSN, RP1-34B20.21, H2BC4, HERC1, TGFB1, PTPRA, MIA3, GPR155, SIRT1, NMT2, ZXDC,
MMP17, SBF1, MICALL2, BAIAP3, KHK, CHCHD7, MYCBP2, AC093724.2, ZNF589, ABCC10, SLC66A3, PIP5KL1, SOCS7, SIRT7, UBE2D4, ZCCHC2, STUB1, ACADVL, PIGH, RTF1, STIM2, CEP104, ABCF3, TMEM242, ATG4B,
SPAG9, CILP2, STIMATE, SLC2A13, APMAP, ZKSCAN2, H2BC6, MAN2A2, SNX25, DCBLD1, H2AC19, CRYGS, HTT, AMIGO3, TOR1AIP2, KIAA1958, PELI1, UBR3, DTWD2, H1-0, ALDH3A2, DCXR, TSPAN3, RETSAT, DGAT1,
FAM89B, IRF7, MAPK8, CDKN2AIP, SLC66A2, AASDH, PRRG3, XPR1, ID4, FAM234A, TSPAN14, LMBR1, SIPA1L2, ZC3H10, ZNF280C, APLP1, FZD1, NPC1, USP11, ELOVL4, HSPA12A, ENDOD1, TIGD3, NHERF1, BAIAP2,
KIF1B, DYNC1LI2, USP9X, AMPH, HES6, HIF1AN, HHEX, RNASEH2C, RUFY1, CMB9-22P13.1, H2BC26, CNNM4, HERC2P3, ABHD17B, MT1X, PITPNA, LGMN, ASB16, IDS, WNK1, SRD5A1, CPNE3, CLYBL, TAX1BP3, LFNG,
SEMA3F, GLRB, INPP4A, SPTBN1, DGCR2, RABIF, PDPK1, FCGR1A, EPS15L1, UNC45A, POLR2A, SZRD1, TOR1B, CTSB, PEG10, H4C14, ARRDC1, SPG7, ABCA3, CTC1, ESRRA, ATP6V0B, H4C8, SOWAHC, GIT1,
TTC3, TCFL5, AFG3L2, GLCE, AKR7A2, KCNC3, H2BC18, ABLIM2, PLEKHH1, HEXIM1, ING1, CEND1, EFR3B, ADCK5, GFOD2, THEM6, SKI, CYTH1, MAFA, OR7E12P, H3C15, ROBO1, FNBP1, TBC1D24, H2BC21,
PPM1J, SDC2, SRD5A3, LTA4H, AMFR, GGPS1, MFSD12, NXF1, SH3GLB2, BRD2, LRRC73, RAPGEFL1, TPPP, KLHL7, GCLC, PLA2G15, SCAMP2, TMEM132A, ATRN, ESYT2, TARBP1, DGKQ, MBOAT2, TERF2IP, MAPKBP1

Down-regulated or lower (250):
AADAT, AC112198.1, AC156455.2, AC234582.1, ACTC1, ACVR2A, ADAT2, ADCY7, ADGRF5, ADORA2B, AFG1L, ALKBH3, AMER1, ANGPT1, ANK2, AP5B1, APBA2, APOL3, ARHGAP31, ARHGEF10L, ARHGEF34P, ARHGEF35, ARHGEF5, ARSI, BBX,
BMPER, BNC2, C19orf44, C6orf132, CALHM5, CARD16, CARD8, CASP1, CASP4, CC2D1A, CCDC24, CCDC71L, CCN4, CFAP46, CIPC, CLCN4, CLEC2B, CLN3, CMAHP, CNRIP1, CNTLN, COMT, CPED1, CSGALNACT1, CTPS2,
CUTA, CYP1B1, DBNDD2, DCHS1, DCTN6, DEDD, DENND1B, DES, DFFB, DLG3, DNAJC17, DTNBP1, DTX3L, DUSP16, EDA2R, EEF1AKMT3, EPHB6, EPSTI1, ERAP1, ERAP2, ERF, EVI2A, EVI2B, EXD2, FAM107A,
FAM171A1, FAP, FBLIM1, FBXL13, FCF1P2, FES, FIGN, FLRT2, FUNDC1, GALC, GDF5, GGT5, GLI1, GLIS1, GLT8D1, GNG11, GNL1, GPX8, GSAP, GYPC, HACL2, HINT3, HNRNPA3P1, HOMER3, HOXB7,
HPS4, HSD11B1, HSD3B7, HSF2BP, IFI16, IFI44L, IKZF2, INO80D, INSYN2B, IRAK1, IRAK1BP1, IRAK3, JADE1, JADE2, KANK1, KCTD15, L3MBTL3, LACC1, LAMC2, LOXL3, LRRC41, LRRC49, LSP1, LYSMD1, MACROH2A2,
MAP3K5, MAP3K7CL, MAPKAPK3, MBNL3, MCPH1, MDFI, METAP1D, MEX3A, MILR1, MKS1, MME, MORN4, MRGPRF, MRPL23, MRPS15, MTMR2, MUC1, MYOD1, MYOF, NAGPA, NAV3, NME4, NME6, NMI, NMNAT2,
NOTCH3, NT5C1B, NTPCR, OSR1, PACSIN3, PAPPA, PARP10, PARP3, PARP9, PDCD1LG2, PDE4B, PEF1, PHETA2, PHF11, PHF14, PIGB, PLCL2, PLEKHA4, PLEKHG4, POLR1H, POU6F1, PPARG, PRDM5, PRRX1, PSMB8,
PSTPIP2, PTGFRN, PTPN9, RAB34, RAC3, RAD51D, RBMXL1, RBPMS2, RCHY1, RCN1, RHBDD3, RHOJ, RIN3, RNASEH2B, RNF214, RTL3, RUNX2, SEMA6B, SLC39A8, SLC43A3, SNUPN, SOCS2, SORBS2, SORBS3, SP100,
SPOCD1, SRSF8, STC2, SULF1, SYDE1, SYNC, SYT7, TBL1XR1, TDRD3, TET1, TFEB, TGFBRAP1, TLK1, TLR3, TMCO4, TMEM121, TMEM144, TMEM200B, TMEM218, TMEM94, TMUB1, TRAF3IP2, TRIM22, TRIP6, TSLIG3C,
TSPAN4, TXNRD2, UBXN11, UBXN8, UFC1, UFSP2, UROD, VPS52, VPS54, VWF, ZBED1, ZBTB45P2, ZC3H7B, ZCRB1, ZMYND8, ZNF169, ZNF219, ZNF300, ZNF300P1, ZNF469, ZNF532, ZNF618, ZNF689, ZNF710, ZNF827
